# BC-74-QN56_10uM

Organism: Homo sapiens
Source: Harmonizome dataset NIBR DRUG-seq U2OS MoA Box Gene Expression Profiles
Set type: drug perturbation
Association: gene-drug perturbation associations by differential expression of gene following drug perturbation
Measurement: gene expression by RNA-seq

Dose=10uM, (1S,2R)-N-[1-(2,3-dihydro-1,4-benzodioxin-6-yl)ethyl]-2-phenylcyclopropan-1-amine, Lysine-Dependent Demethylase 1A (LSD1) Inhibitors targeting KDM1A (Novartis, 76324808)

Increased expression (279):
MMP9 ATP6V0B TIMP1 HRNR KISS1 HMGA1 TGM2 ID3 SAA2 PLAUR TNIP1 NME1 SCG5 SRMS CD59 FKBP1A LINC02762 RPLP2 PSMD2 ITGB5 MFSD2B MT2A FOXD1 CCNI ARPC1B
PFN1 IL32 SNU13 ID1 LAMC2 TMEM205 NFKBIA GSTO1 SELENOM SPHK1 RANGAP1 SIGLEC15 TM4SF1 DUS1L SAA2-SAA4 CXCL8 CSNK1E SOD2 CIB1 EIF4EBP1 BOP1 TMEM147 SPCS1 MVP AMPD2
SERPINA1 CTSB ATP5MC1 HGS SPRR2D MYDGF DDX41 RRP7A SSR3 FAU MAPKAPK3 ALPL NLRP3 SLAMF9 MYEOV SMAGP TSPAN4 SHC1 UPP1 IFITM3 PLEC GUK1 TRAF1 EFHD2 ETNK2
IL24 RELB RPL18A CTSS KRT18 SYTL3 RPL31 PFDN2 FABP4 ETV4 ISG20 SPNS1 IFITM2 BIRC3 HDAC5 KCNMA1 ERCC1 EIF3C BIK ITPA MAP2K3 CLTB GIT1 ROBO4 CLEC11A
SHISA5 TMEM208 SDC4 SEMA7A NEDD4L SLC25A37 MT1H GADD45GIP1 MDH2 ANTXR2 COL13A1 SQSTM1 ZNF593 G0S2 IRAK1 PPP1R14B SYNGR2 AVPI1 RPS5 IL4I1 TRAP1 FOSL1 SLC25A19 PSMG3 PRAF2
MTCH1 SSR4 GRAMD1B UBA52 PLAU ZNRD2 TSPO PTRH1 WWC1 MMP1 CUTA PSMB7 CLDN1 TIMM13 GOLT1A NDUFAF8 IPO4 AGTRAP RPS19BP1 ESM1 MLC1 ARHGAP22 ADRM1 PLK3 RRP9
NFKBIE AP2S1 TSTD1 TPM2 RNASEK CATSPER1 TMEM160 ST6GALNAC4 DDRGK1 SDF2L1 NPM3 OCIAD2 MRPL41 CDC20 RPL37A CD44 PPP1R15A UBC ZNHIT1 DCBLD2 C3 SEC61A1 CLMB TIE1 NFKB2
MPRIP TMOD1 IKBKE AUP1 SLC52A2 RHOC PPIF RPS28 KRT15 PI3 MRPS34 PSMB3 RELT CTPS1 NAA10 OSBP2 OAF GLRX PRELID1 GPR176 CD82 ITM2C MGLL FBXW5 FARSA
SH2D5 LGALS1 RHOF ZDHHC5 HAVCR2 BEX2 YIF1A CSF2 EIF5AL1 MMP3 RHOG STOML2 CCND3 SH3BGRL3 TMBIM6 RANBP1 NR4A2 NDUFA11 RCSD1 NPDC1 CCL3 MDGA1 MRPL52 NOP10 CD63
PQBP1 TUBA1C IMP4 PTPRN2 MAPK12 SYNJ2 PSMD4 CFLAR EHBP1L1 SZRD1 RSL1D1 CCDC85B YRDC NNMT RPP21 PARD6A CCDC69 TSPAN5 RFTN1 IL1A UQCR11 LTBR KATNB1 PHIP CASP4
NDUFA13 MGAT5 COMMD5 PPM1F LETM2 CORO2B SDCCAG8 ESRRA TOMM34 PTPRR AMDHD2 TTLL12 FMNL1 SHANK3 TRAF4 DMBT1 PSMB9 CACNA2D4 ATP5F1B FXYD5 RPL14 RPS20 TMEM132A EEF1AKMT4 DMAC1
GALNT18 ITGA2 CEBPD LRP10

Decreased expression (270):
TMSB4X TPM1 CLPTM1L KRT17 S100A10 PDLIM1 MARCKSL1 FSTL1 MAGED1 CPA4 MDK CRYAB PCLO EDN2 KRT80 SDC2 SPARC COL1A1 CLU HSPB1 LOXL1 TAGLN MMP24 GLS2 GSTM4
GSN RAB11FIP4 REXO2 FHL2 ADGRG1 CXCL14 HAPLN1 MN1 CRABP2 SMIM29 GADD45B LMCD1 GNAS SELENOW METRNL SERPINE1 ACKR3 KRT75 MAB21L4 TPT1 SNAPC1 MYL9 STMN1 SSC4D TUFT1
PHGDH TMEM37 TK1 KREMEN2 MINDY4 ACSL3 WNT11 CNN3 RHOBTB3 SOX4 FOXS1 TUBB KRT8 MFAP2 STAC CLIC3 AP1M2 POGZ FDXR DNAJB2 DGCR2 PMEPA1 RASSF4 PCLAF PHF1
FKBP1B GLIPR2 NDN FSCN1 LOXL4 SESN3 RAB7B SLC12A7 ABHD4 ADORA2B FOLR2 SDK1 GXYLT2 EHD2 TRIM16 CALB2 TNNI3 TXNRD2 HNRNPD NOTCH3 DYSF BMP4 MAGED2 COL16A1 ST13
TNNT2 HNRNPA2B1 AKIP1 SERPINH1 KCNMB4 RTL8A CNN1 RNF187 RHOB CLDN4 KIAA1671 GLYR1 GLIS2 TCP11L1 ERG28 KRT14 HR HNRNPC KSR1 COMMD6 PDLIM2 RHOA KDELR3 CMC4 ENAH
CDK4 SEMA3B LANCL1 SUMO2 DDAH2 HMGB1 PDXK SMAD6 TUBB2A BHLHE40 MAP1B FADS2 XPNPEP1 CALM3 HMGN3 IFI30 TARDBP PRAME CD70 HSD17B8 ARF5 TYMS OLFML3 TMEM98 RIPOR2
CSNK1G3 CKAP4 CNPY4 CBX1 HCFC1R1 ZNF821 SDC1 TP53I3 MPC2 GP6 SYT17 LCK MBOAT2 ANXA5 PRC1 PARD6G ZNF226 SCX SEPTIN3 PLEKHG4B UBE2C RAB11FIP1 SDC3 PAFAH1B3 AHNAK
AMPH CEP55 ATAT1 PGM1 L1CAM DNASE2 CLIP3 LONP1 TUT4 MOXD1 KCNH2 SLC40A1 DCBLD1 NSF NXPE3 FBXO7 ZNF260 CWC25 TIMP3 CDKN1C NUPR1 PDLIM7 RBFOX2 KIF20B TM9SF4
PODNL1 PCBP1 TINAGL1 NXN HECTD3 CAVIN1 CXXC5 RTL8C HNRNPA1 RNF103-CHMP3 RARRES2 CADM3 EFNA3 FTL KIAA0513 ANXA8L1 PRKCA DRC11 ATP6AP1 TIAM2 ZNF286A CHORDC1 FAM171A2 COL5A1 FARP2
HMGN2 C1orf198 LOXL2 KAT7 BIRC7 SYT12 PFDN1 KLHL4 APLP1 IGFBP5 JUND JUP CYS1 ZNF572 PERP VPS26A NBPF1 ID2 ERH SEC14L2 TMCC1 GPNMB ZNF281 RGS9BP LAMA5
TNNT1 MTA3 TRIM5 UBE2L6 SEPHS1 FBXL15 DHRS2 PTMA ANO2 DKK3 TAGLN2 RPS27L CDC42 P4HA2 TCF7L1 SKA3 TMPRSS5 PRICKLE2 NCF2 ZCCHC2

Link: https://pubchem.ncbi.nlm.nih.gov/compound/76324808
